A-CA-04-2009(H1N1)_24Hour_None_GSE37571
Homo sapiens, Harmonizome dataset GEO Signatures of Differentially Expressed Genes for Viral Infections

Study: GSE37571
Link: http://www.ncbi.nlm.nih.gov/geo/query/acc.cgi?acc=GSE37571
Set type: virus perturbation
Association: gene-virus associations by differential expression of gene following viral infection
Measurement: gene expression by microarray

Increased expression (300):
IFIT2 TNFSF13B FGF18 CXCL11 CLDN1 XAF1 VEGFC IFI16 PLSCR1 MT2A CDC42EP3 SPOCD1 MX1 IDO1 GBP3 OAS2 NBPF3 PRSS22 DSG1 MIMS1 MX2 TAGAP NFE2L3 FRMD6 LAMP3
BCAR3 LAT2 APOL3 CXCL10 EMC7 USP18 SMARCA5 TRANK1 HES1 BIK USP30-AS1 KLHDC7B IL4 ZBTB43 HBEGF AIF1 PLD6 CCR7 CASP4 FGF22 PCGF5 OSMR ATP6V1G1 CEACAM1 SP110
IFI6 PPM1K WASIR2 STX1A MT1E ELOA IGDCC3 EIF2AK2 MTF1 EDN1 NMI HSPB9 IFNB1 AVIL NCF2 MUC17 CSAG2 TLR3 NUAK2 DDX60L IFIT5 OAS3 NOP58 PGS1 WIF1
TICAM1 CWC25 LGALS9C PDZD2 IL11 TNFAIP2 USP53 PHLDB2 MPP3 LAP3 BLZF1 PARP14 TAP1 TAF7 ZFPM1 H2BC21 IFITM1 TNFRSF11B DHX58 HLA-DPA1 SNHG7 GJA1 RIGI RGMB FAP
SAMD9L TRIM22 G0S2 NCOA7 TMC7 PLK3 HRH1 M6PR IFIT1 DLC1 IL6ST RSAD2 ANKRD1 PTGER4 CCL5 ZNF239 PHLDA1 LIPA SLC15A3 SHFL GBP1 PIP5K1A DGKB GOLGA6L6 STYK1
DUSP5 ARF6 DHX33 PIK3AP1 PHF11 JUNB PLAAT4 FBXO6 FBXW10B MAP1LC3B IL1A SLFN5 ERAP2 ANAPC10 EPSTI1 TGM5 ATF3 POM121L8P OSBPL3 TPH2 PDP1 PROCR PAK1IP1 RBM25 SLC31A2
ZNF281 PLEKHA4 BST2 TENT5A ARHGEF18 C11orf24 TMEM158 RTP4 TRMT61A STAT1 OAS1 SNRPF SP140L AGER FNIP1 ISG15 BAZ1A POLR2K METTL21A NFKBIA DYRK1A WWTR1 WARS1 LONRF3 B4GALT5
CASP1 S1PR3 CARINH MOSMO CSAG1 NUAK1 DDX55 GBP4 IL16 FAM120AOS ZNF207 RFLNA TRNAU1AP HERC6 NECAP1 CDO1 HCP5 UBD CACNA1I CAHM NKIRAS1 IL7 SYNPO2 APOL6 CFHR3
VEZT DUSP1 CD69 POLR1B POTEM OSTM1 IFITM4P FGFBP2 TRAPPC6B MMP13 DNMBP IL12A IRF9 AMPD1 MIR155HG IFITM2 FAM86FP MSANTD3 LOC93622 LOC100506544 IL1B DESI1 ACTA1 UCHL3 IFI35
NAV2 ARHGAP27P1 IFIT3 MAST4 CCDC93 SAV1 RIPK2 SMOX SCARB2 LMO2 TIA1 MYL6 PIGL RASGRP3 STAT2 SLC25A25 BAG3 CFB ARK2N GBP5 NOG DDX60 PHLDA2 TMEM140 OASL
GSKIP TNFAIP3 COL22A1 IL15RA DTX3L SERPING1 HLA-A PANK3 CTSC TLR2 MXD1 POM121L4P CD38 PAPLN CFH KRT9 C1R SNRPN ZC3H12C LOC653581 HLA-E LOC100505685 HERC5 STC2 RFPL1
MTRNR2L6 CNRIP1 MAPRE1 KLF4 MEP1B MT1L PITPNB SAMD9 HLA-DRB5 HSPB8 RGPD6 MT1F LOC100289058 LNPEP PML SFXN5 ZC3HAV1 EIF5 TRIM14 CSF2 LATS1 BOLA3 PPFIBP1 CFAP206 ZCCHC2

Decreased expression (300):
VIPAS39, RASGEF1A, YPEL1, STAG2, SORT1, ZNF490, TM9SF2, RRM1, AGBL5, RCAN2, RETREG1, PPP2R5C, TAX1BP1, DSTN, REEP1, MFF, CTDSP2, GPR161, ALDH2, PARPBP, PHIP, TMEM230, FUCA2, KRAS, EIF3L,
COPS6, PFKFB3, ANK3, LOC100506100, LINC02901, H2BW4P, GNG12, NGEF, AMOT, LOXL2, PIR, SEPHS1, PDSS2, RRM2, MLH1, MOB3B, PPP1R9A, COX14, NUP133, DONSON, UBL3, TBL1X, SERBP1, GCHFR, ANG,
SGK2, IDH1, MINDY1, BIN1, MCM3, HECA, SIAE, PRAF2, LPAR1, MRPS18B, HEXIM2, HS6ST2, IL1R1, PCNA, PC, FANCI, CAV1, CCNI, OOEP, SULF2, PLCE1, CTDSPL, DLG5, DYNC2I1, CAST,
ARL3, SCYL3, TANC1, UGT1A6, MCCC1, DTYMK, ZNF322, LOC390705, NORAD, ARHGEF10L, NDRG4, DSCR4, CEP97, VAV3, AUH, MTHFD1, PLS1, EXOC4, TTC13, GNAQ, VCF2, POLA1, BHLHE41, NEO1, AR,
DENND5B, TCF19, ANAPC4, NPC2, FANCL, PPP1R12B, RCAN3, ID1, EIF4B, SMO, MYB, PIK3R1, PAM, TACC2, PMEPA1, ARHGDIB, BRCA1, PROC, DLD, IVNS1ABP, RPS4X, TRIM2, KRT10, AQP5, FNBP1,
PLEKHH1, KIF3B, AASS, NUP107, DTL, OLFML2A, RIC3, DEPDC1B, RAP1GDS1, SF3A1, HBP1, ANOS1, PSIP1, H2AZ2, IMMT, IKZF2, NYNRIN, FBN2, CPAMD8, CCNO, FNDC3B, NSUN7, PRPS2, SASH1, PLEKHB1,
FADS1, PAGR1, FDPS, ZMAT3, ACO1, NFIA, GLRB, CDCA7L, TSNARE1, KRT10-AS1, GPR137B, TALDO1, RILPL2, GDE1, SEC11A, TSPAN8, TMEM8B, FAM114A1, PRR15L, SMIM10L2B, RTN3, SAP30, NBEA, ROR1, FAM171B,
ALDH5A1, TPGS2, CPM, DNAH7, SAE1, MSL3, DEPP1, IFT38, NANOS1, TCFL5, PIK3C2B, SLC7A11, KIF1C, FANCB, GTF2I, LTBP1, IL17RD, ZDHHC20, POT1, UBE4B, TBP, MAP3K21, LECT2, AKR1C3, RAB15,
SERPINA5, ALMS1, CENPF, MCM8, PARP2, POLR2J, ARHGAP5-AS1, UBE2E3, APOO, ARID5B, KCNJ16, RIPOR3, FAM13A-AS1, FANCF, HMGN2, COG5, SERINC5, REPS2, CFAP95, UQCRFS1, PTEN, SHANK2, AZGP1, GEMIN8, CACUL1,
ZFP14, TBC1D8B, SLC29A3, UACA, RHPN1-AS1, KLHDC2, BBS9, LDHA, ADD3, E2F1, PUM1, SLC18B1, COQ8A, GOLPH3L, CREBRF, FOXP2, MBNL2, OIP5, WDHD1, CAMTA1, PDIK1L, LPAR6, ECI2, CREBL2, MTA3,
ZC3H11A, LINGO1, RPL15, GTF2A1, PLEKHS1, ITFG1, BTRC, MARF1, PAICS, ADCY9, CUX1, PDZRN4, SORL1, MDFIC, ATP2B4, CFL2, NAB2, OIP5-AS1, MSH2, DEPDC4, CMPK1, SMAD2, TCP1, RBM38, SPG21,
ZNF91, HS6ST1, FAH, TMT1A, RCCD1, GPX8, FAM162A, EFNA5, MORF4L1, RASSF5, GLG1, SCD5, SPOCK2, CAB39L, KCNMB4, TFCP2L1, LIMA1, SHMT1, RTTN, KIF20A, RHOU, MLPH, CYP24A1, VCAN, ARPIN-AP3S2
